Imidazolidinyl-Urea
Homo sapiens, Enrichr library LINCS L1000 Chem Pert Consensus Sigs

Set type: genes differentially expressed after treatment with a drug or compound
Resource: https://maayanlab.cloud/sigcom-lincs/#/Download

Up-regulated or higher (245):
BEX3, GJA1, C5, CA12, CD44, KRT23, UBE2E1, GPI, SELENBP1, SCGB1D2, MEIS1, SCGB2A1, HOXB7, JCHAIN, WT1, PLEK, RAB25, RPIA, ZNF185, PTGER3, MPZL2, HMG20B, UBA5, THBS1, ITGB2,
HSPA2, PLCB1, ESR1, PFKFB3, SERPINB3, CELSR2, NID1, CLDND1, LRBA, CYFIP2, COL4A5, ITGA4, EXPH5, CTSB, SLC26A2, SOSTDC1, FAM162A, TPST2, GREB1, ZNF518A, RASGRP1, MMP9, DUSP2, SGK1, DNAJC12,
TPM4, SPRR1A, SLCO1B3, NELFCD, IL1R1, SLC7A1, CD200, NHP2, SATB2, NR4A2, TACSTD2, PIK3R1, MBD2, EMX2, SERPINH1, COL3A1, SLC19A2, KLK7, GZMA, CAPNS1, CEMIP2, FZD6, CDKN2C, TIMP3, HOXB5,
ACSM3, CYP2E1, LOX, PARVA, COL6A3, HIGD1A, ERAP1, F12, MFSD12, CKB, CRYL1, TFF1, ACTN1, MMP8, MUC16, CD2, EFNB3, RGS4, PIGP, HOXB2, SLC15A2, VSNL1, HOXB6, CA2, DEFB1,
SCNN1A, AQP3, UGT2B17, TMEM168, KRT18, IFITM2, ADM, NXT1, CA11, SINHCAF, MLPH, KIAA0753, C1QA, SPRR1B, RPS4Y1, MGLL, SLC35A5, PHACTR2, GRAMD2B, MPDU1, SACM1L, LGALS2, NRIP1, IL1RAP, EPB41L2,
CEACAM1, CYTL1, DDX3Y, PEG3, TSEN2, IDH2, IFITM1, FCGBP, MUC5B, PRKACB, EGR3, CRNKL1, MAOA, NFAT5, CD3D, CUX1, RGS10, NR2F2, HSD11B2, FAIM, SAMSN1, PPP2R5A, SPON1, PCP4, NFIL3,
RBM7, SCD5, CYCS, NCAM1, CXCL13, EMP1, MYH10, TM7SF2, APMAP, GPA33, CLCA1, LDHA, RNF144A, CLIC3, BTG3, GLUL, HBB, SIAH2, KRCC1, STXBP1, PLAC8, ANKS1A, ASXL2, ARFIP1, MPHOSPH8,
EFHD1, GBP1, SRGN, HLA-DQA1, EED, UBE3B, IFITM3, MTUS1, SLC25A11, SLC39A8, TIMM8B, ADIPOR1, ZG16, ATP6V1A, PIAS3, PRAME, NNMT, FXYD3, DAAM1, DSP, CEP70, BTBD3, PLAT, ITM2C, MBTPS1,
RHCG, SERPINB9, CCL4, SLC30A1, ATXN7, LAMP3, OSBPL11, ZBTB20, ILK, DNAJA3, KDM5D, EIF1AY, FABP1, CEACAM7, GBE1, ECHDC2, TMEM106C, ALDH3A2, TMEM126B, OLFML3, ASRGL1, HLA-DMB, ZMYM2, SEMA3B, CLCA4,
FAXDC2, EIF5A, CMTM6, RCN2, LCN2, PURA, CLDN7, NHERF1, MXI1, ISLR, S100A9, SPTSSA, PRKCQ, ALDH1A2, PTP4A1, TFAP2C, SELENOP, CRABP2, C3, KLK8

Down-regulated or lower (247):
ABCC3, ACE2, ACOT9, ADGRG2, ADIRF, AGR2, AGRN, AHDC1, AKIRIN1, AKR1B1, AKR1C1, AKR1C2, AKR1C3, AMIGO2, ANOS1, ANXA1, ANXA10, ANXA2, ANXA5, ASPH, ATP2B1, ATP5MC2, BCAT1, BCR, BGN,
BHLHE41, BID, BMP2, BRD2, BRD4, BRINP3, BUD23, CAPN2, CARD10, CCN3, CD40, CDC45, CEBPD, CES1, CFD, CHEK1, CHMP4A, CLCN4, CLEC3B, CLU, CMPK1, COCH, COL9A2, COMP, CRYBG1,
CSRP2, CTSE, CX3CL1, CXCL5, CYB561, CYP1B1, DDIT3, DIPK1A, DKK3, DOCK4, DPYSL3, DUSP6, EFCAB14, EFNA5, EIF1AX, EIF2S3, EIF5, ELN, ENAH, EREG, FBP1, FKBP11, FOXF2, FOXG1, FRZB,
FSCN1, FST, FXR1, G0S2, GALNT2, GAP43, GATA6, GGPS1, GNG11, GPC4, GPRC5B, GRAMD1B, GRK5, GRN, GSTP1, GSTT1, HMGCS2, HMGN3, HPRT1, HS3ST2, HSD17B2, HSP90AA1, HSPA1A, IFIT1, IFIT3,
IGF2BP3, IL11, IL13RA2, INSM1, ITGBL1, KCNJ15, KCNJ16, KIF14, KLF2, KLF5, KLHL41, KRT7, LAMB3, LAMC2, LDHB, LGALS1, LGALS4, LHFPL6, MAB21L1, MAB21L2, MAP7, MAPKAPK3, MAPKAPK5, MDK, MGP,
MLF1, MPZL1, MSN, MXRA7, MYBPC1, MYL2, NECTIN3, NEFH, NFASC, NFIB, NOSIP, NPDC1, NPY, NR0B1, NR3C1, NSUN5, OAS1, OAS3, OFD1, PAX5, PCDH17, PCDH9, PCSK5, PDE4B, PDGFD,
PDLIM4, PKIA, PLAAT3, PLCB3, PLOD3, POPDC3, PPARG, PPOX, PPP1R13B, PPP1R14B, PPP2R2B, PROCR, PROS1, PSCA, PTHLH, PTN, PTP4A2, PTPRN2, PWP1, RAB9A, RADX, RAI14, RAMP1, RBM34, REG1A,
RFNG, RGS5, RND3, RNF128, RPS26, S100A10, S100A6, SAV1, SCG2, SCG3, SDC4, SFXN3, SGCB, SHB, SHLD2, SLC35F2, SLC6A8, SLC75A1, SLC7A7, SMAD3, SMC1A, SNX7, SOX9, SPATS2L, SPINK1,
STEAP1, STEAP3, TAC1, TAGLN2, TBC1D31, TCEA1, TCEAL2, TENM1, TESC, TFF2, THBS4, TIMM22, TIMP1, TM4SF1, TM4SF4, TMC5, TMEM47, TNFAIP2, TNFAIP6, TNFRSF11B, TOMM20, TOMM34, TP63, TPM2, TRAPPC2,
TSPAN8, TSPO, TTN, TUBA1A, UBA1, UBE3C, UCHL1, UFM1, UPF3A, UQCRH, VIM, VNN1, WDTC1, YME1L1, ZEB2, ZFP36L2, ZFPM2, ZNF423, ZNF430, ZNF586, ZNF589, ZRSR2
